Gene set: CRCGN017_MCF10A.WT.HP_24H:E21
Species: Homo sapiens
Database: Harmonizome dataset Carcinogenome Chemical Perturbation Carcinogenicity Signatures
Description: triphenylphosphine oxide 10.74 um perturbation at 24 h in MCF10A.WT.HP (Carcinogenome)
Set type: small molecule perturbation
Association: gene-small molecule perturbation associations by differential expression of gene following small molecule perturbation
Measurement: gene expression by L1000 assay

Increased expression (15):
PTGS2, CXCL2, ADO, STK10, GNAI1, HLA-DRA, FGFR4, NRBF2, RNF4, POLD4, SLC75A1, HLA-DRB1, FBXO7, HOXA1, MIS12

Decreased expression (21):
- TEX10 (testis expressed 10)
- ITFG1 (integrin alpha FG-GAP repeat containing 1)
- TUBB6 (tubulin beta 6 class V)
- VDAC1 (voltage dependent anion channel 1)
- S100A8 (S100 calcium binding protein A8)
- HS2ST1 (heparan sulfate 2-O-sulfotransferase 1)
- CLPX (caseinolytic mitochondrial matrix peptidase chaperone subunit X)
- WASHC4 (WASH complex subunit 4)
- PPIC (peptidylprolyl isomerase C)
- PHKA1 (phosphorylase kinase regulatory subunit alpha 1)
- CDKN1B (cyclin dependent kinase inhibitor 1B)
- BPHL (biphenyl hydrolase like)
- REV3L (REV3 like, DNA directed polymerase zeta catalytic subunit)
- MAPKAPK3 (MAPK activated protein kinase 3)
- FPGS (folylpolyglutamate synthase)
- ATF5 (activating transcription factor 5)
- EMX2 (empty spiracles homeobox 2)
- HIVEP2 (HIVEP zinc finger 2)
- TMEM120B (transmembrane protein 120B)
- RBFOX1 (RNA binding fox-1 homolog 1)
- REV1 (REV1 DNA directed polymerase)
